Organism: Homo sapiens
Source: Harmonizome dataset LINCS L1000 CMAP Signatures of Differentially Expressed Genes for Small Molecules
Set type: small molecule perturbation
Association: gene-small molecule associations by differential expression of gene following small molecule perturbation
Measurement: gene expression by L1000 assay

Increased expression (40):
1060P11.3, ADH5, AKR1C1, AKR1C2, AKR1C3, BHLHE41, CD38, CHI3L1, CLDN10, COPS8, COX7A1, CYP4B1, DMAC2L, EPAS1, FOXG1, FXYD2, GCLC, GPNMB, GUSBP11, HDDC2, IFRD2, IL7R, LAPTM4B, LCK, LPAR6,
MAL, MMP7, MT1M, NQO1, PLAAT4, PLPP1, PRKCQ, S100P, SCGB2A1, SFRP4, SPATA20, SQSTM1, TM4SF1, VAT1, ZNF91

Decreased expression (27):
ABAT, AHNAK, CDK1, CDKN1B, CEP15, EXOSC4, FGFR2, FGL2, GATA6, IFI27, IFITM1, LMO4, LSM7, MFAP2, MSH6, PGRMC1, PLEKHJ1, POLE2, RAD21, RHOB, SPINT2, STMN1, TCF7L2, TFF3, TUSC3,
UBE2C, USP22

Gene set: BRD-K26756394_VE821_HEPG2_24_h_3.33_um
